# C9ORF139

Organism: Homo sapiens
Source: Enrichr library LINCS L1000 CRISPR KO Consensus Sigs
Set type: genes differentially expressed after knockdown, knockout, mutation or overexpression of the named gene
Resource: https://maayanlab.cloud/sigcom-lincs/#/Download

Up-regulated or higher (245):
SERPINI1, FGF13, CCR7, BMP4, CXCL10, NRN1, HLF, TOX3, S100A8, GPM6A, SELENOF, PMP22, FMO5, GAD1, RAD23B, PGAP3, SLC15A2, CD8A, APOC1, CREM, PRIM1, LMNB1, HPRT1, RPA3, LRP4,
ADO, RPS4Y1, PLA2G7, ATP6V1D, CST3, CSNK1G3, ATAD2, ACSL3, REG3A, EGR2, ADGRL3, AK4, LYZ, SELL, GPC3, MSMO1, ERGIC2, CD36, SCML1, PLN, POLE3, PPP1R2, TMSB15A, NANS, SSX2IP,
SRC, SCRG1, ETNK1, CD83, SNX10, MGP, MAGEA3, CYP1B1, LPL, AKT3, MAPK6, PROM1, SCGB1A1, GZMK, KLRB1, FOXA1, GPD1L, CORO2A, PIK3R1, MAGEA6, CDK8, GCLC, MICAL2, WIF1, PDE4D,
CXCL13, BCAT1, HAUS3, NRGN, FHL1, SIDT1, BCHE, STK26, CTSW, PRF1, COPS4, APOBEC3B, LPXN, RFC5, PEA15, SLC38A1, UAP1, SYNM, HS2ST1, DNAJA3, CPE, SFTPA2, KMO, ARPP19, SPTSSA,
GSAP, RSL24D1, CD302, CD48, PGC, TNFAIP6, STK38L, G6PD, TMEM14B, PRELID3B, TENM1, CHI3L2, DDX3Y, ADORA2B, CD52, CCL5, MXRA7, CNN3, KRT18, TGFBR3, PRKD3, PRKCB, GPC4, PDLIM3, SEC61G,
BAG2, NFIB, NPY1R, NPL, GRB7, LGALS1, PLAT, TNC, POSTN, MRPS30, GGH, ELF5, KYNU, PID1, AQP4, PTGS2, CCL19, RARRES1, TSPAN7, UQCR10, USPL1, CCR1, RACGAP1, MAOA, ELOVL5,
ADAMDEC1, MAP3K8, TIMM22, ZNF266, DEPDC1, CHN1, CHN2, TNIK, DCK, DEFA5, SLC6A8, LMO4, SPART, GNAS, DCXR, HSPA14, ZNF226, PLOD2, TMEM158, POLR2D, MAD2L1, ITGB3BP, MYBPC1, SDC2, LDHB,
CXADR, ACAT2, CXCL9, ITM2A, GPNMB, EML4, CNR1, PLA2G2A, PLPPR1, NXT2, BASP1, FABP7, PAN2, APOD, TMX1, HERPUD1, VIPR1, STAT4, DCUN1D4, DHRS11, AKR1C3, PRAME, THAP12, CADPS2, IDO1,
MS4A1, LSM3, APOBEC3G, HEY1, CDKN3, AGR2, POLB, HSD11B1, SERPINF1, ODC1, GK, ARG2, STXBP2, MED21, MMP7, LTF, DEK, TBC1D31, ADARB1, COCH, DBF4, DUSP2, KDM5D, PCP4, CYB5R4,
IDI1, AP2B1, CPVL, ST3GAL5, TFEC, PIP, CHST7, NIPSNAP2, PRPS2, FCER1G, CD69, COBLL1, SC5D, HS3ST1, PRR15L, CYP51A1, ANOS1, ASPH, RORA, RNASE6

Down-regulated or lower (247):
CLEC2B, INSR, ANKRD11, COL6A2, DSG1, HSPG2, KCNK12, IFITM2, ZNF423, WDR7, CDIPT, RGS5, TACC2, ISG15, SQSTM1, TNS3, KLK13, SLPI, KLK7, VNN1, RHOD, ZNF185, TAGLN, HOXB6, L1CAM,
TPPP3, GAS6, BGN, CRABP2, FIS1, ABAT, S100A7, RHOF, HSPB1, ANO1, SCEL, MID1IP1, MZB1, LAMC2, ELF3, KRT16, HMOX1, DUSP7, GJB3, RFTN1, FSTL3, RNASET2, PELI1, DOHH, DDR2,
FBN1, TUBB3, SYNPO, SERPINB1, TXLNA, MVP, QPRT, MME, PPL, EPS8L1, PLXNB2, MYOF, LCN2, THBS2, GAB2, CCN2, CDA, PDZK1IP1, GCNT3, S100A11, ADD3, STEAP3, DNAJA1, FRMD4B, RNF44,
ADCY9, SERPINB2, CTBP2, POU2AF1, FLG, IRF9, PLK2, SHB, MUC16, KRT1, KRT14, HSPA2, PYCARD, AOPEP, LAMP5, SCGB1D2, CFI, REC8, MX1, IFI27, DPYSL2, ISLR, ZDHHC11, RHOB, CALML5,
RND3, SELENOP, CLTB, MYH10, STK38, CHAC1, KLK8, ETS2, PFKM, CAMK2N1, COL4A1, CDKN1A, MGLL, F2RL1, COL16A1, COG7, ARHGEF4, NT5E, LY6D, DCN, COL6A1, PLPPR3, ESR1, CXCL12, PLAAT3,
PDGFRA, NAV2, AZU1, BST2, PI3, TCN1, MYRF, DLK1, KLK10, CHST15, WASHC4, RRAD, FBXO2, SOX17, G0S2, DDAH2, CPTP, PODXL, FOCAD, SERPINA5, IER5, EPHA2, RHCG, MSLN, TUBA4A,
NCOR2, RUFY1, METRN, CALML3, ACVR1B, ALDH3B1, RAB25, AFF1, STC2, ETHE1, CDH1, SST, ZFP36, ZFAND5, GSTP1, APLP1, SERPINB3, MINK1, KLK5, GALT, STMN2, AEBP1, APC2, SFRP4, AK1,
PFKFB3, NFASC, OGDHL, OSR2, CRCT1, HAL, MICAL1, SLC67A1, ZBED2, IFI6, IRF7, AMOTL2, SLC30A1, ACTN4, HOXC6, TGM1, COL14A1, TRIM22, VPREB1, MGAT4B, EGR1, ARG1, HNRNPA3, RAB2A, KLK11,
SPRR1A, KLK6, ECM1, CCND3, PXDN, LGALS3BP, MXRA5, FBLN2, ADAR, NACAD, CDK18, PERP, KLF6, ITM2C, CLEC11A, VAT1, CYBA, AHNAK2, JUP, GALNT6, SEMA3B, EIF3A, DEFB1, SCGB2A1, RUNX1,
KAZN, BMP2, SPRR2B, CRISP3, OSBPL3, SULT1C2, NPIPB3, PRSS3, SERPINB4, CFD, GULP1, SERINC5, ALDOB, EIF5A, CA12, HSPA1A, AOC1, IFITM1, TTC39A, PLPP3, NT5C2, SLURP1
